WAY-262611
Homo sapiens, Enrichr library LINCS L1000 Chem Pert Consensus Sigs

Set type: genes differentially expressed after treatment with a drug or compound
Resource: https://maayanlab.cloud/sigcom-lincs/#/Download

Up-regulated or higher (237):
A2M, ABCA5, ABCC3, ACAT2, ACOX2, ADO, AGA, ALCAM, ALDH1A1, ALDH1A2, ANXA4, ARMCX2, ASPN, ASRGL1, ASS1, ATF4, ATP2A3, ATP6V1C1, AZIN1, BCAT1, BEX3, BEX4, BGN, BHLHE41, C7,
CADPS2, CAMLG, CAST, CBS, CCDC69, CCL17, CD1E, CD52, CD86, CDC25B, CDKN1A, CEBPB, CFI, CH25H, CHAC1, CHN2, CHST1, CLEC11A, CLEC7A, CLGN, CMAS, CNIH3, COL14A1, COL15A1, COL16A1,
CTNND1, CTNS, CTSH, CTSK, CTSZ, CXCL14, CXCL8, CXCL9, CYP51A1, DAXX, DDIT3, DDIT4, DEPP1, DHCR24, DLK1, DNAJB1, DNAJB2, DNAJB6, DOK5, DUSP4, EBP, EEF1D, EGR2, EIF3G, EIF4EBP1,
EIF5, ENO2, ENOPH1, EPHA3, EVI2A, EXOSC4, FADS1, FAP, FBP1, FDFT1, FEM1B, FGL2, FTH1, FXR1, FZD5, FZD6, GALNT6, GBP2, GCHFR, GDF15, GNAQ, GOLGA8A, GPNMB, GPX2, GPX4,
GRB7, GREM1, HCLS1, HERPUD1, HMGCR, HMGCS1, HMOX1, HNMT, HOXC6, HSPA6, HSPA8, HSPH1, ICAM2, IDI1, IDO1, IFRD1, IGBP1, INSIG1, JAG2, JCHAIN, KCTD12, KHDRBS3, KLHDC2, LAMP3, LGALS2,
LMO2, LSS, LTBP2, LY6H, LY96, LYPD1, LYZ, MAFB, MAGEA3, MATN2, MDK, MGAT4B, MGP, MMP12, MOAP1, MSANTD2, MSMO1, MTA1, MTHFD2, MYL6B, MYO1D, MZB1, NAXD, NMRK1, NPDC1,
NPEPL1, NPIPA1, NUPR1, OGN, OSBPL3, OXA1L, PAK1, PANK3, PBX3, PER2, PFKL, PHGDH, PHKG2, PHYH, PI3, PIR, PLEKHJ1, PLPPR4, PLXNC1, POSTN, POU2AF1, PRKAR2B, PRKCQ, PSAP, PSAT1,
PTX3, PWWP3A, RAP2B, RBP1, RFNG, RGS4, RGS5, RNASE1, RNASE6, RNF187, RRS1, RSL1D1, SC5D, SCD, SCG5, SEL1L3, SERPINF1, SFRP4, SGK1, SHMT2, SLC3A2, SLC7A11, SMC1A, SMCO4, SPATA20,
SPINK1, SPRED2, SPRY1, SQLE, SQSTM1, SREBF2, STC2, STUB1, TBC1D4, TCEAL9, TFF1, TFF3, TIMM9, TM7SF2, TMEM135, TMEM204, TMEM97, TMT1A, TNFAIP2, TNFRSF17, TNFSF4, TOX, TRAPPC3, TRIB2, TSC22D3,
TSPAN8, TSPYL5, UBXN1, UCHL1, UCP2, VAT1, WDR45, XBP1, ZFAND1, ZMAT3, ZMIZ1, ZNF423

Down-regulated or lower (248):
FBLN5, TCTA, GRIA2, BLNK, INSM1, NDUFB6, PCOLCE2, NPTN, TGFB2, COTL1, PAX6, SDHC, NEUROD1, IFI27, TARP, FHL1, GPM6A, CRYBG1, HBB, SETBP1, ANP32E, F3, FERMT1, PDE10A, EIF1AY,
JPT1, TSPAN5, FAM3C, SORBS1, PLPPR1, TSPAN13, MN1, MS4A3, CCNB1, RNASE3, HOPX, LTF, UBQLN2, ELANE, ANP32A, CLU, PRDX1, TPM1, SELENOT, CCND2, ISG15, SLC24A3, PDLIM2, IGSF3, ACTR3,
AMOTL2, SLC26A2, WFDC1, KIF5C, INAVA, ABCA1, GPX3, MYCBP, MID1, KDM5D, PCP4, HACD2, CST6, VEZF1, SPRR1B, SERPINB2, CAV1, FAM234B, CRYAB, DUSP5, S100A11, BPI, ZNF185, DEFA4, AQP4,
SFN, NEBL, MSN, SLC39A6, ATP1B3, NOVA1, ARHGAP29, RRM2, GNAL, TBCB, ALDH3A2, NFATC3, IFITM3, IFIT1, ALAS2, PRTN3, KRT13, CST7, PRMT1, TRIP13, PCNA, TGFBI, HMGB2, RBPMS, GSPT1,
HNRNPA2B1, CAV2, CENPF, CDC20, NCAM1, CENPU, CASP10, TACSTD2, AOC3, ZNF586, CDA, ACTC1, EPB41L2, STOM, LUZP1, NFAT5, NHERF1, MCM3, RHOBTB3, CEACAM8, TSPAN1, TENT5A, AHSP, PPP1R1A, S100A9,
STK26, CFAP20, EFNA1, ARPC5, PTGDS, UGT8, SERPING1, NHLH2, ABCD3, FNDC3B, FUT9, EPB42, BIRC5, IFITM1, NOTCH2, GYS1, PTTG1, UBE3C, KRT18, PLAC8, OAS2, SRSF1, FZD7, STMN1, IFI44L,
DES, CA12, CHD7, SNRPG, GNAS, LAMB1, E2F2, CSTA, RNASE2, CKB, PTCH1, PHACTR2, SHC1, GSK3B, DDX3Y, P3H2, S100A8, MXRA7, MT1X, TRH, TOP2A, MARCO, ST18, FXYD3, TMEM158,
SERPINE1, MELK, CDK1, ID3, CHMP2A, MLLT3, SCGB1A1, CKS1B, GALNT14, L1CAM, IFITM2, HSPB8, BMP2, S100A2, METRN, DUSP1, NDUFA3, HACD1, UBE2C, NDUFB3, CITED2, KANK1, AGT, POLR2L, GOLM1,
TYMS, PLA2G2A, PERP, FERMT2, CTSC, CTSG, FRYL, ACSL1, PLAUR, RHOB, SPDL1, NAA15, PCLAF, KIF20A, DSE, TPX2, ZBTB38, TNC, SLC4A1, ALOX5AP, SLPI, AQP1, SNX10, PDIA4, DLC1,
SHB, ADGRE5, MSX1, RACGAP1, TIMP4, MMP8, APMAP, CFD, TGM2, EFHD1, RAB25, CCN1, TSPAN4, TOR1AIP1, CEACAM1, HBD, NEK7, AQP3, MAP7, AZU1, G3BP1, PAK4, PGAM1
